CPC019 A375 6H-BRD-K20000640-10.0
Homo sapiens, Enrichr library LINCS L1000 Chem Pert

Set type: genes differentially expressed after treatment with a drug or compound
Resource: https://clue.io/

Up-regulated or higher (64):
ATF7IP NIPSNAP1 GAPDH CREM AAK1 SHC1 AURKA APOE FLAD1 CYLD ITGB3 ARFGAP1 ADCK2 ATXN2L FGFR3 ACSBG1 KIF1C EIF1AX DBH IDH2 EHD3 COPZ2 RECK CCDC144A KRT12
ZNF10 C2 DNAH3 NAV2 CSGALNACT2 MAPKBP1 DDR2 MNAT1 IFI44L ATXN10 EXOC1 CLCNKB GPR85 ECHDC2 CHD5 CENPN CORO1A COCH ADSL ANKRD34C OLFML2B DMAC2 ST3GAL6 ITGB4 CDC23
EHD4 STX1A AKTIP CD53 BABAM2 PMPCA ASGR2 AKAP13 AGO1 CAST DNAH6 NR2F6 GABBR1 LEPR

Down-regulated or lower (23):
- ABHD6 (abhydrolase domain containing 6, acylglycerol lipase)
- ATP2B2 (ATPase plasma membrane Ca2+ transporting 2)
- C6orf62 (chromosome 6 open reading frame 62)
- CACNA1I (calcium voltage-gated channel subunit alpha1 I)
- CACNA1S (calcium voltage-gated channel subunit alpha1 S)
- CCNC (cyclin C)
- CDKN1A (cyclin dependent kinase inhibitor 1A)
- CELA2B (chymotrypsin like elastase 2B)
- CHML (CHM like Rab escort protein)
- COX7C (cytochrome c oxidase subunit 7C)
- DERA (deoxyribose-phosphate aldolase)
- DYNC1I1 (dynein cytoplasmic 1 intermediate chain 1)
- FBN1 (fibrillin 1)
- HSPA13 (heat shock protein family A (Hsp70) member 13)
- ITCH (itchy E3 ubiquitin protein ligase)
- LAX1 (lymphocyte transmembrane adaptor 1)
- LDB3 (LIM domain binding 3)
- LHCGR (luteinizing hormone/choriogonadotropin receptor)
- LINC01565 (long independently transcribed non-coding RNA 1565)
- PTPN6 (protein tyrosine phosphatase non-receptor type 6)
- RRP1B (ribosomal RNA processing 1B)
- TP53BP2 (tumor protein p53 binding protein 2)
- TRAPPC3 (trafficking protein particle complex subunit 3)
